BRD-K13566078_BMS-345541_MDAMB231_24_h_3.33_um
Homo sapiens, Harmonizome dataset LINCS L1000 CMAP Signatures of Differentially Expressed Genes for Small Molecules

Set type: small molecule perturbation
Association: gene-small molecule associations by differential expression of gene following small molecule perturbation
Measurement: gene expression by L1000 assay

Increased expression (55):
SPRR1A, TYRP1, DSC1, IGHM, RAB11FIP1, ALDH2, CD9, ANXA3, SPRR1B, RORA, ENPP2, KLF6, GAL, CDSN, PDLIM5, JAG1, CXADR, S100A7, 1060P11.3, ACOT9, ZFP36L2, TRIM33, CD52, DCT, KPNA2,
FLG, NMU, ARPP19, EGFR, CAB39, MAGEA6, DHCR24, IL1R2, SFN, H2AC6, SLC38A2, LORICRIN, CCR7, THBS2, ANKRD10, TUBB2A, TLE1, FILIP1L, BICD2, DSC3, CALML5, LPIN1, EPB41L4B, MAGEA12, MAGEA3,
DSG1, PSAT1, HAL, KRT2, LUC7L3

Decreased expression (45):
ACD, AGR2, AKR1C1, AKR1C2, AKR1C3, AKR7A2, ALDH3A1, ARFIP2, BEX3, BHLHE41, CACNA1A, CRYZ, CSRP2, CYBA, DDX17, DNPH1, DRAP1, EDNRA, EFEMP1, FUT8, GABBR2, GABRP, GALE, GSTA1, HDAC6,
HEY1, HSPA1A, KRT13, LGALS3BP, MNAT1, MRPL12, MSRB2, NDUFAF3, NNT, PIGP, PRDX2, PSCA, RPL39L, SLC2A10, SLC37A4, TAF10, TCN1, TPP1, TSPYL5, WFDC2
